Organism: Homo sapiens
Source: Harmonizome dataset Carcinogenome Chemical Perturbation Carcinogenicity Signatures
Set type: small molecule perturbation
Association: gene-small molecule perturbation associations by differential expression of gene following small molecule perturbation
Measurement: gene expression by L1000 assay

Increased expression (16):
- MEF2C (myocyte enhancer factor 2C)
- MICALL1 (MICAL like 1)
- ACAA1 (acetyl-CoA acyltransferase 1)
- SNAP25 (synaptosome associated protein 25)
- ACLY (ATP citrate lyase)
- MYLK (myosin light chain kinase)
- RBKS (ribokinase)
- PKIG (cAMP-dependent protein kinase inhibitor gamma)
- AGR2 (anterior gradient 2, protein disulphide isomerase family member)
- BDH1 (3-hydroxybutyrate dehydrogenase 1)
- UGDH (UDP-glucose 6-dehydrogenase)
- TBX2 (T-box transcription factor 2)
- INSIG1 (insulin induced gene 1)
- IER5 (immediate early response 5)
- ALDOC (aldolase, fructose-bisphosphate C)
- RPH3A (rabphilin 3A)

Decreased expression (13):
- TUBB6 (tubulin beta 6 class V)
- GRWD1 (glutamate rich WD repeat containing 1)
- MAPKAPK3 (MAPK activated protein kinase 3)
- HMG20B (high mobility group 20B)
- UFM1 (ubiquitin fold modifier 1)
- OXCT1 (3-oxoacid CoA-transferase 1)
- DCK (deoxycytidine kinase)
- G3BP1 (G3BP stress granule assembly factor 1)
- ATP6V0B (ATPase H+ transporting V0 subunit b)
- PPP2R3C (protein phosphatase 2 regulatory subunit B''gamma)
- PRPF38B (pre-mRNA processing factor 38B)
- ADRB2 (adrenoceptor beta 2)
- KCNK1 (potassium two pore domain channel subfamily K member 1)

Gene set: CRCGN015_MCF10A.TP53.M_24H:H02
3,3'-dimethoxybenzidine.2hcl 33.82 um perturbation at 24 h in MCF10A.TP53.M (Carcinogenome)
